SORAFENIB
Homo sapiens, PTMsigDB

Category: sites that change under a drug in P100 assays

Proteins with sites that go up (105):
- PCYT1A (phosphate cytidylyltransferase 1A, choline): S315 up
- SH3GL1 (SH3 domain containing GRB2 like 1, endophilin A2): S288 up
- PPHLN1 (periphilin 1): S172 up
- FRMD6 (FERM domain containing 6): S542 up
- ANKZF1 (ankyrin repeat and zinc finger peptidyl tRNA hydrolase 1): S533 up
- ZNF592 (zinc finger protein 592): S322 up
- CLIP1 (CAP-Gly domain containing linker protein 1): S204 up
- TNIP1 (TNFAIP3 interacting protein 1): S403 up
- NOP2 (NOP2 nucleolar protein): S732 up
- EEF2 (eukaryotic translation elongation factor 2): T57 up
- CDK12 (cyclin dependent kinase 12): T692 up
- HP1BP3 (heterochromatin protein 1 binding protein 3): T51 up
- TLN1 (talin 1): S2040 up
- BBX (BBX high mobility group box domain containing): S243 up
- FXR2 (FMR1 autosomal homolog 2): T411 up
- EML2 (EMAP like 2): S179 up
- CTCF (CCCTC-binding factor): T374 up
- TBC1D9B (TBC1 domain family member 9B): S463 up
- BAG3 (BAG cochaperone 3): T406 up
- RPS29 (ribosomal protein S29): S9 up
- JUND (JunD proto-oncogene, AP-1 transcription factor subunit): S100 up
- PGAM1 (phosphoglycerate mutase 1): S118 up
- PRP4K (pre-mRNA processing factor kinase PRP4K): S277 up
- NFRKB (nuclear factor related to kappaB binding protein): S298 up
- CDYL (chromodomain Y like): S149 up
- MAP2K2 (mitogen-activated protein kinase kinase 2): S226 up
- MBOAT2 (membrane bound glycerophospholipid O-acyltransferase 2): T474 up
- BAZ1B (bromodomain adjacent to zinc finger domain 1B): S361 up
- CAP1 (cyclase associated actin cytoskeleton regulatory protein 1): S308 up
- PLEKHO2 (pleckstrin homology domain containing O2): S390 up
- NCAPH (non-SMC condensin I complex subunit H): S81 up
- KLF2 (KLF transcription factor 2): S248 up; T244 up
- RPLP0 (ribosomal protein lateral stalk subunit P0): S304 up
- KRR1 (KRR1 small subunit processome component): S3 up
- SURF6 (surfeit 6): T229 up
- CKAP4 (cytoskeleton associated protein 4): S17 up
- TRAF1 (TNF receptor associated factor 1): S66 up
- CCNL1 (cyclin L1): S374 up
- ZC3H18 (zinc finger CCCH-type containing 18): S487 up
- UBAP2 (ubiquitin associated protein 2): S473 up
- STK10 (serine/threonine kinase 10): T952 up
- CAST (calpastatin): S34 up
- RAPGEF6 (Rap guanine nucleotide exchange factor 6): S1094 up
- VEPH1 (ventricular zone expressed PH domain containing 1): S430 up
- NAP1L1 (nucleosome assembly protein 1 like 1): S69 up
- LUC7L2 (LUC7 like 2, pre-mRNA splicing factor): S347 up
- TRIM33 (tripartite motif containing 33): S862 up
- TP53BP1 (tumor protein p53 binding protein 1): S1094 up
- ITGB4 (integrin subunit beta 4): S1474 up
- RALGPS2 (Ral GEF with PH domain and SH3 binding motif 2): S329 up
- PDS5B (PDS5 cohesin associated factor B): S1166 up
- PATJ (PATJ crumbs cell polarity complex component): T335 up
- OCIAD1 (OCIA domain containing 1): S123 up
- PGM2 (phosphoglucomutase 2): S165 up
- HUWE1 (HECT, UBA and WWE domain containing E3 ubiquitin protein ligase 1): S1084 up
- SREK1 (splicing regulatory glutamic acid and lysine rich protein 1): T363 up
- NOC2L (NOC2 like nucleolar associated transcriptional repressor): S56 up
- CDCA3 (cell division cycle associated 3): S68 up
- TCF20 (transcription factor 20): S1005 up
- AMPD2 (adenosine monophosphate deaminase 2): S168 up
- ZNF24 (zinc finger protein 24): S274 up
- RALBP1 (ralA binding protein 1): S29 up; S645 up
- RBM15 (RNA binding motif protein 15): S128 up
- SIPA1 (signal-induced proliferation-associated 1): S67 up
- PIKFYVE (phosphoinositide kinase, FYVE-type zinc finger containing): S1754 up
- INF2 (inverted formin 2): S1229 up
- LATS2 (large tumor suppressor kinase 2): S576 up
- DCP1A (decapping mRNA 1A): S353 up
- MADD (MAP kinase activating death domain): S1270 up
- BAG4 (BAG cochaperone 4): S179 up
- CDK17 (cyclin dependent kinase 17): S180 up
- SMARCA4 (SWI/SNF related BAF chromatin remodeling complex subunit ATPase 4): S1417 up
- PPP1R35 (protein phosphatase 1 regulatory subunit 35): S52 up
- TRAFD1 (TRAF-type zinc finger domain containing 1): S327 up
- SMARCA5 (SNF2 related chromatin remodeling ATPase 5): S116 up
- LEMD2 (LEM domain nuclear envelope protein 2): S499 up
- CTPS1 (CTP synthase 1): S562 up
- ARHGAP5 (Rho GTPase activating protein 5): S1195 up
- TAB2 (TGF-beta activated kinase 1 (MAP3K7) binding protein 2): S524 up
- DYNC1LI1 (dynein cytoplasmic 1 light intermediate chain 1): S510 up
- HJURP (Holliday junction recognition protein): S412 up
- RPL28 (ribosomal protein L28): S37 up
- SF3B2 (splicing factor 3b subunit 2): S309 up
- EHMT2 (euchromatic histone lysine methyltransferase 2): S197 up
- TACC2 (transforming acidic coiled-coil containing protein 2): S2226 up
- EBAG9 (estrogen receptor binding site associated antigen 9): S36 up
- CEP170B (centrosomal protein 170B): S1114 up
- WRNIP1 (WRN helicase interacting protein 1): S65 up
- HNRNPM (heterogeneous nuclear ribonucleoprotein M): S701 up
- MICAL3 (microtubule associated monooxygenase, calponin and LIM domain containing 3): S1310 up
- AKAP13 (A-kinase anchoring protein 13): S1565 up
- NUMA1 (nuclear mitotic apparatus protein 1): S1225 up
- NOP58 (NOP58 ribonucleoprotein): S514 up
- HNRNPA2B1 (heterogeneous nuclear ribonucleoprotein A2/B1): S225 up
- FTSJ1 (FtsJ RNA 2'-O-methyltransferase 1): S328 up
- IGF2R (insulin like growth factor 2 receptor): S2409 up; S2484 up
- CEP170 (centrosomal protein 170): S838 up; S971 up
- GON4L (gon-4 like): S1255 up
- MED26 (mediator complex subunit 26): S535 up
- USP24 (ubiquitin specific peptidase 24): S1299 up
- TCOF1 (treacle ribosome biogenesis factor 1): S1350 up
- PPIG (peptidylprolyl isomerase G): S687 up
- ANAPC1 (anaphase promoting complex subunit 1): S688 up
- SAFB2 (scaffold attachment factor B2): S444 up
- CAAP1 (caspase activity and apoptosis inhibitor 1): S203 up

Proteins with sites that go down (71):
- HSPD1 (heat shock protein family D (Hsp60) member 1): S70 down
- PAGR1 (PAXIP1 associated glutamate rich protein 1): S237 down
- RGS3 (regulator of G protein signaling 3): S943 down
- RSL1D1 (ribosomal L1 domain containing 1): S361 down
- BIN1 (bridging integrator 1): S331 down
- MEPCE (methylphosphate capping enzyme): S60 down
- WDR70 (WD repeat domain 70): S638 down
- H1-3 (H1.3 linker histone, cluster member): T147 down
- RPL29 (ribosomal protein L29): S158 down
- TFAP4 (transcription factor AP-4): S124 down
- NUMB (NUMB endocytic adaptor protein): S276 down; S295 down
- LARP1 (La ribonucleoprotein 1, translational regulator): S521 down
- RALGAPA1 (Ral GTPase activating protein catalytic subunit alpha 1): T754 down
- SYNPO (synaptopodin): S685 down
- PPP2R5C (protein phosphatase 2 regulatory subunit B'gamma): S497 down
- SF3B1 (splicing factor 3b subunit 1): T211 down
- SPICE1 (spindle and centriole associated protein 1): S764 down
- DDX54 (DEAD-box helicase 54): S644 down
- HOMER3 (homer scaffold protein 3): S159 down
- PCYT1B (phosphate cytidylyltransferase 1B, choline): S315 down
- RTN4 (reticulon 4): S15 down
- MRE11 (MRE11 double strand break repair nuclease): S688 down; S689 down
- A9Z1X7: S547 down
- RBM15B (RNA binding motif protein 15B): S609 down
- ERRFI1 (ERBB receptor feedback inhibitor 1): S369 down
- TFPT (TCF3 fusion partner): S249 down
- TRA2B (transformer 2 beta homolog): T201 down
- DST (dystonin): S1382 down
- MICALL1 (MICAL like 1): S471 down
- EEIG1 (estrogen-induced osteoclastogenesis regulator 1): S251 down
- ILKAP (ILK associated serine/threonine phosphatase): S13 down
- RBMX2 (RNA binding motif protein X-linked 2): S188 down
- SETD2 (SET domain containing 2, histone lysine methyltransferase): S532 down
- AAGAB (alpha and gamma adaptin binding protein): S310 down; S311 down
- IMPDH1 (inosine monophosphate dehydrogenase 1): T6 down
- PAPOLG (poly(A) polymerase gamma): S648 down
- NDRG1 (N-myc downstream regulated 1): S330 down
- LMNA (lamin A/C): S22 down
- PA2G4 (proliferation-associated 2G4): S2 down
- DSN1 (DSN1 component of MIS12 kinetochore complex): S58 down
- CFL1 (cofilin 1): S3 down
- DYNC1H1 (dynein cytoplasmic 1 heavy chain 1): S4368 down
- SULF2 (sulfatase 2): S838 down
- ENSA (endosulfine alpha): S109 down
- ATRX (ATRX chromatin remodeler): S634 down
- GEN1 (GEN1 structure-specific endonuclease): S269 down
- NUMBL (NUMB like endocytic adaptor protein): S305 down; S324 down; S224 down
- CFL2 (cofilin 2): S3 down
- GIGYF2 (GRB10 interacting GYF protein 2): S236 down
- NPM1 (nucleophosmin 1): S88 down; S4 down
- SF3B3 (splicing factor 3b subunit 3): T1200 down
- PACS2 (phosphofurin acidic cluster sorting protein 2): S453 down
- ABI1 (abl interactor 1): S225 down
- PTMA (prothymosin alpha): S2 down
- CIC (capicua transcriptional repressor): S173 down
- AHSG (alpha 2-HS glycoprotein): S138 down
- SRSF11 (serine and arginine rich splicing factor 11): T325 down
- PRKCA (protein kinase C alpha): S226 down
- NCBP1 (nuclear cap binding protein subunit 1): S22 down
- NPHP4 (nephrocystin 4): S142 down
- UBTF (upstream binding transcription factor): S389 down
- PARN (poly(A)-specific ribonuclease): S163 down
- GSK3A (glycogen synthase kinase 3 alpha): Y279 down
- CDC42EP3 (CDC42 effector protein 3): S108 down
- NECTIN2 (nectin cell adhesion molecule 2): T459 down
- RPLP1 (ribosomal protein lateral stalk subunit P1): S104 down
- MATR3 (matrin 3): S188 down
- PCBP1 (poly(rC) binding protein 1): S189 down
- GPATCH8 (G-patch domain containing 8): S1081 down
- TBC1D25 (TBC1 domain family member 25): S506 down
- AJUBA (ajuba LIM protein): S263 down

Proteins with sites that go both ways (9):
- SRRM2 (serine/arginine repetitive matrix 2): S994 down; S1188 up; S2702 up; S1987 down; S876 down
- SRRM1 (serine and arginine repetitive matrix 1): S450 up; S874 down
- PLEC (plectin): S21 up; S4382 down
- AHNAK (AHNAK nucleoprotein): S5763 up; S93 down; S115 up; S135 down
- NOLC1 (nucleolar and coiled-body phosphoprotein 1): S623 up; S538 down
- BCLAF1 (BCL2 associated transcription factor 1): S268 up; S648 down
- PAK2 (p21 (RAC1) activated kinase 2): S2 up; S141 down
- LMNB1 (lamin B1): S23 up; S391 down
- WAC (WW domain containing adaptor with coiled-coil): S64 up; S511 down
